Organism: Homo sapiens
Source: Harmonizome dataset LINCS L1000 CMAP Signatures of Differentially Expressed Genes for Small Molecules
Set type: small molecule perturbation
Association: gene-small molecule associations by differential expression of gene following small molecule perturbation
Measurement: gene expression by L1000 assay

Increased expression (34):
RELB, TRIM2, AUTS2, ADD3, PLBD1, TLR4, CCL5, PSAT1, CPD, HOXA5, TNFAIP6, 1060P11.3, CYBA, PDZK1IP1, NAMPT, BHLHE41, DHRS3, SDC4, TSC22D3, LAMA3, LIMCH1, TXNIP, VEGFA, TSKU, IGFBP3,
TNFAIP2, CTSS, CXCL8, CHAC1, LOX, TUBB2B, STAR, HOXA4, SKAP2

Decreased expression (26):
- COL4A6 (collagen type IV alpha 6 chain)
- BAG3 (BAG cochaperone 3)
- CCL19 (C-C motif chemokine ligand 19)
- POLR2L (RNA polymerase II, I and III subunit L)
- TSPAN4 (tetraspanin 4)
- PTGDS (prostaglandin D2 synthase)
- GRB14 (growth factor receptor bound protein 14)
- CORO1C (coronin 1C)
- SMTN (smoothelin)
- SNRNP25 (small nuclear ribonucleoprotein U11/U12 subunit 25)
- SPDEF (SAM pointed domain containing ETS transcription factor)
- HLA-DQA1 (major histocompatibility complex, class II, DQ alpha 1)
- PCMT1 (protein-L-isoaspartate (D-aspartate) O-methyltransferase)
- ODC1 (ornithine decarboxylase 1)
- CCND1 (cyclin D1)
- ABAT (4-aminobutyrate aminotransferase)
- ESR1 (estrogen receptor 1)
- LGALS1 (galectin 1)
- TUBA1A (tubulin alpha 1a)
- H2BC12L (H2B clustered histone 12 like)
- CCND2 (cyclin D2)
- NELL2 (neural EGFL like 2)
- SCGB1D2 (secretoglobin family 1D member 2)
- MFAP5 (microfibril associated protein 5)
- SLC6A15 (solute carrier family 6 member 15)
- RTN1 (reticulon 1)

Set: BRD-K68246049_-666_MCF7_24.0_h_10.0_um
